Organism: Homo sapiens
Source: LncRNA2Target, expression changes after lncRNA knockdown or overexpression

Genes that go up (1958):
A1CF, A2M, AADACL4, AAMP, ABCA5, ABCA9, ABCC13, ABCC2, ABCC4, ABCE1, ABHD12, ABHD17A, ABHD18, ABRAXAS1, ACAT1, ACD, ACE, ACE2, ACKR1, ACKR3, ACO2, ACOT12, ACSM3, ACSS1, ACTB,
ACTL8, ACTR1A, ACYP1, ADAD2, ADAM15, ADAM9, ADAMTS6, ADARB2, ADGRF1, ADGRF2P, ADGRL3, ADIPOQ, ADM, ADM5, ADORA3, ADPGK, ADRA1A, ADRB2, ADSL, ADTRP, AFAP1-AS1, AFDN, AFG3L1P, AGAP1, AGBL1,
AGBL4, AGL, AGO3, AGO4, AGPAT2, AGR3, AHDC1, AHI1, AHSA2P, AIFM1, AK1, AK3, AK7, AK9, AKAP12, AKAP4, AKAP9, AKR1C6P, AKR1C8, AKR7L, AKT2, ALAS2, ALDH1A3, ALDH1L2, ALG2,
ALG5, ALKBH1, ALKBH3, ALPL, ALS2, AMD1, AMDHD2, AMELY, AMOTL2, AMPD2, AMPD3, AMTN, AMY1C, ANAPC1, ANAPC5, ANGPTL5, ANK2, ANKFN1, ANKRD19P, ANKRD20A2P, ANKRD33, ANO2, ANO9, ANTXR2, ANXA10,
ANXA2P3, ANXA7, ANXA9, AP1G1, AP1S2, AP2A2, AP3S1, AP3S2, AP5M1, APC, APLN, APOA1, APPL2, ARAFP2, ARAP1, ARCN1, ARF3, ARFIP1, ARHGAP32, ARHGAP35, ARHGAP5-AS1, ARHGAP6, ARHGEF26, ARL4C, ARL5A,
ARL6IP1, ARMC3, ARPC4-TTLL3, ARRDC1, ARRDC4, ARSB, ARSJ, ARX, ASB18, ASPH, ASPSCR1, ASRGL1, ATCAY, ATF5, ATF6B, ATOSB, ATP13A3, ATP1B4, ATP2B3, ATP5MC3, ATP5MGL, ATP5MJ, ATP6V1A, ATP6V1C2, ATP9B,
ATPAF2, ATRIP, ATXN3, AXDND1, AZI2, B3GALNT1, B4GALT7, BAHD1, BAZ1A, BBS5, BCAP31, BCAT1, BCKDHA, BCL11A, BCL2, BCL2L11, BCL2L13, BCOR, BDH1, BEAN1, BEST3, BGN, BICDL1, BIVM, BMI1,
BMP4, BMP7, BMPR1B-DT, BMS1P20, BNC2, BNIP3L, BOD1L1, BOLA1, BPIFA4P, BPIFB1, BRD3, BRD7, BRICD5, BRWD1, BRWD1-AS1, BSX, BTD, BTN3A1, BTNL3, BUB3, C10orf53, C10orf62, C11orf87, C12orf71, C14orf56,
C16orf78, C17orf67, C18orf21, C19orf84, C1GALT1, C1orf122, C1orf162, C1orf52, C1QTNF3, C1QTNF9, C1QTNF9B, C1RL, C20orf141, C2orf76, C3P1, C4orf36, C4orf54, C5orf58, C5orf63, C6orf132, CA14, CA6, CA8, CA9, CACNA1C,
CACNB1, CACTIN-AS1, CACUL1, CADPS, CALHM2, CALU, CAMK2A, CAMK2N1, CAMSAP3, CAP1, CAPRIN2, CAPSL, CAPZA2, CARF, CASC2, CAST, CATSPER4, CATSPERD, CAV1, CBFB, CBX2, CCAR1, CCDC126, CCDC142, CCDC144A,
CCDC170, CCDC18, CCDC191, CCDC24, CCDC34, CCDC51, CCDC69, CCDC7, CCDC73, CCDC86, CCDC90B, CCDC93, CCL11, CCL2, CCL20, CCL21, CCL22, CCL3L3, CCR10, CCR8, CCT7, CD1E, CD200, CD200R1, CD274,
CD40, CD79A, CD8B, CD99L2, CDC16, CDC42BPA, CDC7, CDCP1, CDH23, CDIN1, CDKN1C, CDKN2A, CDKN2B, CDKN3, CDX1, CDX4, CEACAM4, CEBPA, CELSR3, CEMIP, CENPBD1P, CENPM, CENPN, CENPP, CENPQ,
CEP55, CEP76, CERS3, CFAP157, CFAP43, CFAP47, CFAP58, CFAP65, CFHR1, CFLAR, CFTR, CHCHD10, CHCHD7, CHD5, CHEK2, CHGB, CHIC2, CHMP2A, CHP1, CHPF, CHRNA2, CHST10, CIB4, CIBAR1P2, CIMIP6,
CISH, CKAP2, CKLF, CLCN2, CLCN5, CLDN14, CLEC2D, CLEC7A, CLECL1, CLIC4, CLIP2, CLK1, CLK2, CLPTM1L, CLPX, CLRN1, CLSTN2, CLUL1, CMPK1, CMPK2, CMTM1, CMTM2, CNNM2, CNNM3-DT, CNNM4,
CNOT11, CNOT2, CNOT6L, CNTLN, CNTRL, COA6, COCH, COL11A1, COL11A2, COL15A1, COL19A1, COL27A1, COL4A3, COLEC11, COLGALT1, COMMD10, COPB2, COPS6, COPZ2, COQ5, COX10, COX6B1, CPNE1, CPT2, CPXM2,
CRACD, CREBL2, CRIP3, CRISPLD2, CRP, CRTC2, CRYL1, CSH1, CSKMT, CSN1S2BP, CSNK1A1L, CSNK1D, CSNK2A1, CSRNP1, CSTF3, CT47A11, CTCF, CTNNA3, CTNNB1, CTNS, CTPS2, CTSW, CTU1, CUL3, CUTA,
CXCL12, CXCR2P1, CXCR3, CXCR6, CXXC4, CYFIP2, CYP1A2, CYP2B6, CYP2J2, CYP4F11, CYP4F3, CYTL1, D21S2090E, DACT1, DAD1, DAG1, DAND5, DCHS1, DCP1A, DCUN1D2, DDC-AS1, DDX21, DDX39B, DDX43, DEDD,
DEFA3, DEFB108B, DEFB115, DEFB121, DELE1, DENND10, DENND2A, DEUP1, DHRS7, DHRS9, DHRSX, DHX57, DICER1, DIDO1, DIPK1A, DISC2, DKK1, DLC1, DLEU7, DMAC2, DMAC2L, DMD, DMGDH, DMPK, DNA2,
DNAH14, DNAH17, DNAJA3, DNAJB4, DNAJB8-AS1, DNAJC17, DNAJC21, DNAJC3, DNAJC5B, DNAJC9, DNPEP, DOCK11, DOCK2, DOLK, DPCD, DPH5, DPH6, DPM2, DPP10, DPPA2, DPY19L3, DRD4, DSCAM, DSCC1, DSCR10,
DSEL, DSPP, DSTN, DTX2P1-UPK3BP1-PMS2P11, DUSP1, DUSP21, DUSP3, DUSP5P1, DUX3, DYNLT4, DYRK2, E2F8, EAF2, EBLN1, EBNA1BP2, EBPL, EDAR, EEF1A1, EFCAB14, EFCAB5, EFCC1, EGFEM1P, EIF1, EIF1AD, EIF3E,
EIF3J-DT, EIF3L, EIF4B, EIF4EBP1, EIF5B, EIPR1, ELAPOR1, ELAVL3, ELF1, ELK1, EMC2, EMC4, EMC8, EMP1, EMP2, EMSY, EMX1, EMX2, ENOX2, ENPP3, ENTPD5, ENTREP3, EOMES, EP300, EPCIP,
EPHA5, EPN3, EPSTI1, ERAP1, ERCC4, ERCC6, ERCC6L2, ERI1, ERICH2, ERVFRD-2, ETS2, EVA1A, EVC2, EXD1, EXD3, EXOC1, EXOC6, EXOC8, EXOSC3, F13B, FAAP20, FABP2, FAHD1, FAM106C, FAM135A,
FAM138E, FAM149B1, FAM185A, FAM204A, FAM20A, FAM215A, FAM230C, FAM237A, FAM240A, FAM25C, FAM3A, FAM41C, FAM43A, FAM53C, FAM74A1, FAM76A, FAM95B1, FAM9C, FANCA, FANCI, FANCM, FASLG, FASTKD1, FAT4, FBLIM1,
FBXO30, FBXO31, FBXO4, FBXO48, FBXW10, FCER1A, FCER1G, FCRL5, FGD4, FGF13, FGF13-AS1, FGF14-IT1, FGF7, FGFR1OP2, FGR, FHL1, FHL2, FHL5, FIG4, FIGNL2, FILNC1, FIS1, FKBP11, FKBP3, FKBP9,
FKTN, FLJ16734, FLJ32742, FLJ40606, FLJ44087, FLJ44674, FLJ46552, FMNL3, FMO9P, FNBP1, FOXA1, FOXE3, FOXF2, FOXI2, FOXK2, FOXP4, FPGS, FRG2, FRMD8, FRMPD3, FSHB, FSTL3, FUCA1, FUOM, FXYD3,
FZD5, GABRE, GAK, GALT, GAPDH, GAREM2, GAS2L3, GATAD2A, GATD3, GC, GCKR, GDF9, GDNF, GEMIN2, GFOD1, GFPT1, GGA1, GGTA1P, GID8, GIMAP5, GIN1, GINS2, GIPC2, GJB2, GJB5,
GK, GLA, GLYCTK, GMEB1, GMPR2, GNB4, GNG11, GNPDA2, GOLGA2P10, GOLGA2P7, GOLGA6L10, GOLGA6L5P, GOLGA6L6, GOLGA8EP, GON4L, GOT1, GPATCH1, GPHB5, GPLD1, GPM6B, GPR12, GPR152, GPR160, GPR171, GPR63,
GPX2, GPX6, GRHPR, GRIN1, GRIP1, GRM5, GRPEL2, GSK3B, GSTCD, GSTM4, GTPBP6, GULP1, GUSBP1, GZF1, GZMA, H3-3B, H3C11, H3C2, H4C3, HACL1, HACL2, HAO2, HAPSTR1, HBG1, HCAR1,
HCAR2, HCP5B, HDAC2, HDC, HDGF, HDX, HECTD2-AS1, HERC5, HEXIM1, HIF1A, HIF1AN, HIF3A, HINT3, HMBS, HMGB3P1, HMOX1, HMX3, HNF1A, HNRNPD, HNRNPF, HNRNPH2, HNRNPU, HOGA1, HOXB3, HOXC6,
HOXD1, HOXD9, HPGDS, HPS1, HRH4, HSDL2-AS1, HSH2D, HSP90AA1, HSP90AB1, HSPB7, HSPG2, HTR2A, HTRA1, HYAL1, HYAL3, HYAL6P, IAPP, IARS1, ICE1, IDH1, IDH2, IDH3B, IDS, IFI27, IFIT1B,
IFNE, IFNL3, IFT52, IFTAP, IGF1, IGF2-AS, IGFBP3, IGFL2, IGFLR1, IGHV1OR15-9, IKBIP, IL10, IL15, IL16, IL18, IL20RA, IL34, ILDR1, ILF3, IMMT, INCA1, ING3, INKA2, INO80B, INO80D,
INPP5D, INSIG1, INSL4, INSM1, IQCK, IQGAP3, IQSEC2, IRGM, IRX3, ISOC1, ITGAV, ITGB1BP2, ITPR2, ITPRID1, IZUMO2, JADE1, JAK1, JAM2, JDP2, JMJD6, JPH2, JPH4, JRK, KALRN, KAT5,
KAT7, KAT8, KATNAL1, KATNAL2, KBTBD8, KCNC1, KCNE2, KCNIP3, KCNIP4, KCNJ12, KCNJ13, KCNJ8, KCNK12, KCNK15, KCNK18, KCNMA1, KCNQ3, KCNS3, KCTD15, KCTD18, KCTD5, KCTD6, KDF1, KDM4D, KDM6B,
KGD4, KHDRBS3, KHSRP, KIAA0087, KIF1B, KIF21A, KIF23, KIF6, KIR3DL1, KIR3DL2, KIRREL3, KIT, KLF4, KLHDC4, KLHL32, KLHL42, KLK11, KLK9, KLRK1, KMT2E, KNTC1, KRR1, KRT1, KRT18P55, KRT36,
KRT38, KRT76, KRT80, KRT82, KRT84, KRTAP1-3, KRTAP13-2, KRTAP15-1, KRTAP22-2, KRTAP3-1, KRTAP4-3, KRTAP5-11, KU-MEL-3, LAMB1, LAMC3, LAMP2, LAPTM4B, LARGE2, LARP1, LBH, LCE1C, LCE6A, LCK, LCLAT1, LCN12,
LCN2, LDLRAD1, LDLRAD2, LENG1, LETMD1, LGSN, LHCGR, LHX8, LILRA5, LINC00239, LINC00309, LINC00452, LINC00467, LINC00479, LINC00511, LINC00543, LINC00552, LINC00574, LINC00593, LINC00608, LINC00685, LINC00852, LINC00856, LINC00937, LINC01102,
LINC01116, LINC01134, LINC01140, LINC01220, LINC01310, LINC01347, LINC01551, LINC01915, LINC02026, LINC02167, LINC02223, LINC02315, LINC02370, LINC02396, LINC02537, LINS1, LMAN1, LMO2, LMOD2, LMTK1, LOC100128361, LOC100128477, LOC100129042, LOC100129104, LOC100129316,
LOC100129581, LOC100129675, LOC100129846, LOC100129869, LOC100130027, LOC100130071, LOC100130193, LOC100130542, LOC100130938, LOC100131048, LOC100131107, LOC100131497, LOC100131532, LOC100131581, LOC100131662, LOC100131860, LOC100131864, LOC100131894, LOC100132474, LOC100132686, LOC100132800, LOC100133089, LOC100133106, LOC100134423, LOC100134868,
LOC100292409, LOC100505880, LOC100506342, LOC100506871, LOC100509490, LOC100652758, LOC100652762, LOC100652774, LOC100652967, LOC100653108, LOC143188, LOC145694, LOC145845, LOC151657, LOC152286, LOC157931, LOC158434, LOC200609, LOC253805, LOC257396, LOC283112, LOC283516, LOC284632, LOC285778, LOC389199,
LOC390937, LOC400662, LOC401261, LOC401478, LOC401847, LOC441179, LOC441666, LOC644841, LOC645752, LOC646813, LOC652276, LOC652586, LOC728196, LOC728684, LOC729681, LOC729870, LOC84214, LPIN2, LRIG2, LRP12, LRP8, LRRC31, LRRC37A6P, LRRC57, LRRC69,
LRRC8D, LRRIQ3, LRRTM3, LRTM3, LSAMP, LSM14B, LSM5, LUM, LYPLAL1-DT, LYSMD2, LYSMD4, LYZL4, MAFG, MAGEA12, MAL, MALL, MAML2, MAMLD1, MAP10, MAP2, MAP3K13, MAP3K7, MAP3K7CL, MAPK3, MAPT-AS1,
MARCHF6, MARCHF7, MARK2, MARS2, MARVELD1, MBNL1-AS1, MBOAT7, MBTPS2, MCAT, MCF2L, MCHR2, MCMBP, MCOLN3, MDGA1, ME3, MEA1, MEAF6, MED27, MEG3, MEGF6, MELK, MELTF, MEN1, MEOX1, MEPE,
METTL17, METTL6, MGAT1, MGAT5B, MGC16275, MGC40069, MGST1, MIA, MIA2, MICAL2, MICB, MINPP1, MIR9-3HG, MIS18A, MISP, MKI67, MKRN1, MLC1, MME, MMP1, MMP9, MMRN2, MNMIP1, MNT, MOB1A,
MOB1B, MOCOS, MORN1, MOXD1, MPEG1, MPHOSPH6, MRPL22, MRPL23-AS1, MRPL35, MRPS6, MRS2, MRTFB, MS4A12, MSANTD3, MSH2, MSL3, MSRB3, MSTN, MTREX, MTUS1, MUC22, MUC5AC, MXD3, MXRA7, MYCBP2,
MYH9, MZB1, MZT2B, NAA10, NAA11, NAA60, NAALAD2, NAALADL2, NABP2, NACA, NADSYN1, NAP1L6P, NAPA, NARS1, NAT16, NAV2, NAV3, NBDY, NBEAL1, NCAPH2, NCBP1, NCOA4, NCOA5, NCR3, NDN,
NDP, NDUFA5, NDUFA6-DT, NDUFAF4P1, NDUFB11, NECAP1, NEDD4L, NEFH, NEIL2, NEK4, NEMP1, NENF, NFASC, NFATC1, NFIA, NFKB1, NGEF, NHERF2, NHLRC3, NIPSNAP1, NKAIN3, NKAPL, NKG7, NKX2-8, NKX3-2,
NLRC3, NME5, NMNAT1, NMRK2, NOC3L, NOD1, NOD2, NOTCH1, NOTCH4, NOX4, NOXA1, NPEPL1, NPRL3, NPSR1, NPY2R, NR1D1, NR1I2, NR2E3, NR5A1, NRG3, NRIP3, NRSN1, NSD2, NSFL1C, NT5C1A,
NTAN1, NTMT1, NUAK2, NUDCD1, NUDT2, NUDT8, NUP133, NUP210P1, NUP50, NVL, NXF2, NXPE3, OCA2, ODAD2, OGFOD3, OK/SW-CL.58, OLAH, OLMALINC, OMP, OR10G2, OR10K2, OR11G2, OR13H1, OR1L6, OR1L8,
OR2M3, OR2T27, OR2T6, OR4B1, OR4F6, OR4L1, OR51A4, OR51B2, OR51G1, OR5B2, OR5F1, OR5K2, OR5L1, OR6B1, OR6C2, OR6C70, OR6V1, OR7G1, OR8U1, ORAI2, ORAI3, ORC5, ORMDL3, OSBPL1A, OSBPL7,
OTUD5, OTUD7A, OTULINL, P2RX2, P2RX7, P4HB, PABIR1, PACRG, PAF1, PAFAH2, PAK1, PAK1IP1, PALM2AKAP2, PAPSS2, PARD3, PARD6G-AS1, PARP12, PAXBP1, PBLD, PCCA, PCDH12, PCDH17, PCDH19, PCDH9, PCDHAC2,
PCDHGA8, PCDHGB3, PCDHGC4, PCGF5, PCGF6, PCLAF, PCOLCE2, PDCD2, PDE1A, PDE4A, PDGFA, PDGFRA, PDK3, PDS5B, PDZD11, PEX26, PEX5, PEX5L, PFAS, PFDN6, PFN1P2, PGAM1, PGGHG, PGK1, PHACTR2,
PHAF1, PHF23, PHF24, PHLDA1, PIGP, PIK3CD-AS1, PIK3CG, PILRB, PKD2, PKHD1, PKN2, PLA2G10, PLA2G12B, PLA2G15, PLA2G4A, PLAAT3, PLAC9, PLAT, PLAU, PLCE1-AS1, PLEKHA5, PLEKHH2, PLET1, PLIN3, PLK2,
PLK4, PLOD1, PMCH, PMM1, PNISR, PNPLA7, PODXL, POGZ, POLE, POLR1H, POLR3G, PPARA, PPARG, PPFIBP1, PPIL6, PPM1D, PPM1F, PPM1J, PPP1R1C, PPP1R3G, PPP1R7, PPP2CA, PPP2R1B, PPP2R2A, PPP2R3C,
PPP2R5C, PPP3R2, PPP6R2, PPT1, PPT2, PPWD1, PRAMEF13, PRAMEF5, PRAMEF7, PRDM13, PRDM16, PRDM16-DT, PRDM2, PRDM8, PREB, PRELID3BP7, PRF1, PRICKLE1, PRIM1, PRIM2, PRKAG1, PRKD1, PRKG2, PRKN, PRKXP1,
PRMT6, PRMT7, PRND, PRNT, PRO0611, PRODH, PROSER2-AS1, PRPF3, PRPS1, PRR15L, PRR27, PRR5-ARHGAP8, PRR9, PRSS3, PRSS30P, PRSS50, PSEN2, PSMA2, PSMD6, PSMD8, PSME3, PSPH, PTGDR, PTGER4, PTGR1,
PTPMT1, PTPN11, PTPRC, PTPRG, PUM1, PUM2, PURG, PURPL, PVR, PWRN1, PXN, PYCR3, QNG1, RAB14, RAB15, RAB27B, RAB42, RAB5A, RAD18, RAD50, RAD54L, RAG2, RAI1, RALA, RALBP1,
RALGPS1, RAP1GAP, RASA4, RASD2, RASGRF1, RASSF10, RASSF6, RAVER1, RBM12, RBM14, RBM14-RBM4, RBM22, RBM33, RBM41, RBM42, RBM44, RBM8A, RCAN1, RCAN2, RDH14, RDH16, RDM1P5, RECQL4, REL, RELN,
RETSAT, RFC2, RFFL, RFPL1, RFT1, RFX8, RGN, RHBDD3, RHBDL3, RHOQ, RILP, RLIM, RNA28SN5, RNASE1, RNASE8, RND3, RNF10, RNF152, RNF181, RNF213, RNF217, RNFT2, RNMT, RNU4ATAC, ROGDI,
ROM1, RPGR, RPL21P44, RPL30, RPL31P11, RPL36, RPL36AP33, RPL6, RPL7L1, RPS17, RPS29, RRN3, RSKR, RTN4IP1, RTN4RL1, RUNDC3B, RUNX3, RWDD1, S100A7P3, S1PR3, SAA4, SACK1D, SALL2, SAMD1, SAMD13,
SAP30, SAR1A, SASH1, SBDS, SBDSP1, SCAF8, SCAMP3, SCARA5, SCGB1B2P, SCGB1D4, SCGN, SCN2A, SCN7A, SCNM1, SCPEP1, SCUBE1, SCUBE3, SDC1, SDC4, SDHAF4, SDHAP1, SEC16A, SEC22C, SEL1L, SELENOP,
SELENOV, SELENOW, SEMA4C, SEMA4F, SEMA6A, SEMG2, SEPTIN9, SERPINB4, SERPINE1, SERPINE2, SERPINF1, SERTM2, SETD5, SETDB2, SF1, SF3B2, SFXN2, SFXN5, SGO1, SGPL1, SH3GL3, SH3GLB1, SH3GLB2, SHBG, SHCBP1,
SHISA9, SHLD1, SHMT1, SHPK, SHROOM4, SIDT2, SIGLEC11, SIGLEC17P, SIPA1L3, SIX6, SKI, SKIDA1, SKOR1, SLC10A7, SLC13A1, SLC16A14, SLC16A5, SLC18B1, SLC19A1, SLC1A4, SLC22A10, SLC24A1, SLC25A27, SLC25A38, SLC26A1,
SLC26A11, SLC2A13, SLC2A5, SLC30A5, SLC35E1, SLC36A1, SLC39A4, SLC40A1, SLC45A1, SLC45A2, SLC46A2, SLC47A1, SLC52A1, SLC5A1, SLC6A7, SLC6A9, SLC7A4, SLC9A3-OT1, SLIT1, SLMAP, SMARCA1, SMARCAD1, SMC1A, SMC4, SMC5,
SMC6, SMCR5, SMG7, SMIM13, SMIM14, SMIM43, SMPD1, SMR3A, SMYD5, SNHG14, SNHG17, SNN, SNORA16B, SNORA59B, SNORA73B, SNORA75, SNORD116-19, SNORD15A, SNRPD3, SNTA1, SNU13, SOBP, SOCS6, SOS2, SP8,
SPAG9, SPANXA2-OT1, SPARCL1, SPATA12, SPATA16, SPATA2, SPATA31D3, SPATA31F2P, SPCS3, SPEN, SPG7, SPIN3, SPOUT1, SPSB1, SPSB3, SPTBN1, SPTY2D1, SRD5A2, SRSF11, SSR1, SSTR2, SSX3, SSX5, SSX8P, ST13,
STAMBPL1, STARD13, STARD3NL, STARD5, STARD9, STEAP3, STIL, STK32C, STT3A, STX1B, STXBP5, STYXL2, SUCLA2, SUCO, SUDS3, SUSD2, SUSD4, SV2A, SVOP, SYCE3, SYNDIG1, SYT17, SYT2, SYT5, SYTL1,
SZT2, TAB2, TACSTD2, TADA3, TAF1, TAF1C, TAF3, TAGAP, TAP2, TARS1, TAS2R1, TAS2R42, TAT, TBC1D10A, TBC1D16, TBC1D17, TBC1D28, TBC1D31, TBC1D3B, TBC1D7, TBL1Y, TBPL2, TBX10, TBX5, TC2N,
TCAF1, TCEAL8, TCEANC, TCF25, TCF7, TCF7L2, TCL1A, TCN1, TCN2, TCP10L3, TCP11L1, TCP11L2, TEAD3, TECTA, TEFM, TEKT3, TEKTL1, TENT5C, TENT5D, TERF1, TES, TEX101, TEX26, TFE3, TFEB,
TGFBI, TGFBR3, TGM1, TGS1, THAP3, THAP4, THBS4, THG1L, THOC6, THPO, TIMCC, TIMM9, TINAG, TIPE1, TIRAP, TLE5, TMED7-TICAM2, TMEM141, TMEM14C, TMEM168, TMEM170A, TMEM170B, TMEM174, TMEM176A, TMEM18,
TMEM212, TMEM248, TMEM26, TMEM273, TMEM38A, TMEM43, TMEM45A, TMEM67, TMEM71, TMEM79, TMLHE, TMPRSS15, TNFAIP8, TNFRSF12A, TNFRSF19, TNFRSF1A, TNFRSF6B, TNFSF12, TNFSF18, TNP2, TOB2, TOE1, TOM1L1, TOMM40L, TONSL,
TOP1P2, TOP2A, TP53RK, TPP1, TRAF2, TRAF4, TRAK1, TRAM1, TRAPPC10, TRDN, TREML3P, TREX2, TRHDE-AS1, TRIM11, TRIM32, TRIM4, TRIM55, TRIM63, TRIM64, TRIM78P, TRIP11, TRIP13, TRMT13, TRMT5, TRMT61A,
TRNT1, TRPM3, TSEN15, TSGA10IP, TSLIG3B, TSPAN11, TSPAN32, TSPO2, TSPYL6, TSTD1, TTBK1, TTC32, TTI1, TTLL1, TTLL6, TTTY13, TTTY19, TUBB, TUBB1, TUBB8, TUBBP5, TUBE1, TUBGCP4, TUSC3, TUSC7,
TUSC8, TWF1, TWF2, TWNK, TXLNB, TYK2, UBAP1L, UBAP2L, UBB, UBC, UBE2A, UBE2F, UBE2NL, UBE2Q2P2, UBFD1, UBIAD1, UBN2, UGT3A2, ULBP1, UNC119, UNC5CL, UNC80, UPB1, UPF2, UQCC4,
UQCC5, USP20, USP29, USP35, USP48, USP49, UTP11, UTP14C, VAC14, VAMP1, VASP, VAV3, VCAN, VMA12, VNN2, VPS37B, VSIG10L, VSIG4, VSNL1, VSTM2A-OT1, VTI1A, VWA3B, VWA5B1, VWF, WARS1,
WBP2NL, WDFY2, WDFY4, WDR12, WDR13, WDR55, WDR6, WDR62, WDR73, WDR74, WDR82, WDR90, WFDC2, WFDC5, WIPF2, WLS, WNK2, WNK4, WNT10A, WNT10B, XAGE1A, XAGE2, XAGE3, XG, XIRP2,
XKR9, XKRX, XRCC2, XYLT1, YAP1, YJU2B, YLPM1, YME1L1, YY1AP1, ZACN, ZBED4, ZBTB11, ZBTB11-AS1, ZBTB17, ZBTB24, ZBTB26, ZBTB41, ZBTB7C, ZC3H12B, ZC4H2, ZDHHC12, ZDHHC6, ZER1, ZFAND2A, ZFAND5,
ZFHX4, ZFP36L1, ZFP64, ZFP90, ZFTRAF1, ZIM2, ZMAT3, ZMAT5, ZMYND12, ZNF138, ZNF185, ZNF205, ZNF232, ZNF236, ZNF24, ZNF248, ZNF280D, ZNF285, ZNF300, ZNF331, ZNF335, ZNF385D, ZNF416, ZNF420, ZNF451,
ZNF487, ZNF518B, ZNF564, ZNF572, ZNF575, ZNF585A, ZNF596, ZNF605, ZNF672, ZNF677, ZNF687, ZNF699, ZNF707, ZNF718, ZNF732, ZNF770, ZNF785, ZNF787, ZNF799, ZNF814, ZNF83, ZNF830, ZNF833P, ZNF84, ZNF875,
ZNF90, ZNHIT6, ZPLD1, ZSCAN2, ZSCAN25, ZSCAN30, ZWINT, ZZZ3

Genes that go down (1334):
ZNF354B, SLC25A23, TERC, RANBP3L, GJD3, QKI, ALOXE3, PSAPL1, ESR2, CLNK, SCML2, CGRRF1, TGOLN2, SLC16A9, VTI1B, C10orf71, GPR35, DYNLRB1, MLST8, PRH2, IFNG, RELL2, ZNF542P, LINC00999, ANKRD26P1,
MROH1, SAMM50, TSIX, IFNA2, RPS8, CALY, TLR1, VSIG10L2, SERTAD1, ARF4, CPOX, DDIT4, NR1I3, POC1B, KATNA1, SLC26A3, ARMCX5, WDR38, OCIAD2, WDR77, SGSM2, IRF5, ASIC4, GMCL1, NME7,
HLA-J, WDR44, ETNK2, KYNU, ADCYAP1, GUCY1A1, GPR173, H2AC17, SPRTN, ADAM21, SH2D6, ITPA, CYBB, TIMD4, MSLN, FAAH2, HMGCS2, TSG101, PLCH1, LINC01553, BIRC5, LINC00942, TRAPPC2B, SLC22A15, PNO1,
BTK, CD27-AS1, LRP10, LINC02398, CREB3L2, TLE3, LOC442028, THSD7A, LCAL1, TSPYL5, OR2D2, MUC12, CELF5, B3GALT5, PPM1N, L1CAM, LOC389602, CNOT8, LVRN, OR10K1, DOC2A, AHR, NCKAP5, CBFA2T2, GPATCH11,
ESRP1, TMEM232, LOC100289580, REX1BD, IL18RAP, POM121L8P, NOVA2, ITGB6, NAP1L1, LTO1, TRPC4, TRPM6, L2HGDH, FOXN2, ATP5PF, DCP2, TEX38, TNK2, SLC35A2, CENATAC, ATRX, MTARC2, PKDCC, TFDP2, SNAP25,
TTC41P, CES5AP1, ERC2-IT1, SFMBT2, SMPD2, FAM99B, COL20A1, SPDYE8, FCAMR, LOC650293, ZNF566, TJP3, FOXN3-AS2, LOC100128670, RPPH1, LOC100130701, MRPS23, DNAJC4, LMOD1, BIN3-IT1, FXYD4, PEBP4, LOC399875, ABLIM3, HS1BP3,
EGFLAM, CENPE, H2AC6, C14orf93, ANKRD36, CADM1, SEL1L2, PHKB, SAP130, MLLT6, HOXA3, CLTC, ZFHX2, RASGRP3, TCL1B, HMGN4, SPATA31C2, CELF2, MTRES1, PRRC2B, GTF2H1, CD22, DNAH10OS, EEIG1, EFNB2,
GTF2IRD1, NCKAP5L, B3GALT4, LOC100132495, KLF2, SULT1B1, PIPOX, TRIM14, UQCR11, PYCR1, VN1R4, LOC100132731, HR, PARP3, LOC643659, NAPG, PRKRIP1, LRRC74B, OR4F13P, FABP1, PM20D1, BCL10, HEXB, PFN4, MYLK2,
KRTAP2-4, MAX, ZDHHC15, FOXF1, NFXL1, NKD1, KLHL9, BEST1, RPL22, PRKCD, BTBD9, NMI, PRPF40A, KCTD3, SLC45A4, ATP6V1C1, SLC35A3, ABCF2, HID1, DMKN, SLC10A1, NOTUM, GBP6, POLH, ZNF208,
CAPN5, SLC6A18, CCT4, EPS8L3, ZNF768, DDX3Y, HHIP-AS1, BCORL1, MUM1, ETV3, EBLN2, TMEM87A, SLC4A11, C2orf72, CRNN, URB1, LGI2, RO60, EIF2B3, RNASEH2A, PHEX, VEGFD, EBI3, CLCN6, HCG18,
FAM151B, FCRL2, KRTDAP, ENO3, OR5T1, C12orf56, EFR3A, HEATR5A, RAD21, ZNF266, EDRF1, ASTE1, ADGRL4, MTHFD2L, GPR3, IFT74, BRWD3, IL24, ABCC10, PPARGC1B, SSC5D, RAB1A, SUMF1, RUFY2, RNF7,
HYKK, MPL, ZBTB21, BBX, CTSE, SLC41A3, MFSD11, DEAF1, TANGO6, RHOBTB2, GAS7, LZTS1, ADORA2A, YIPF1, ARID4B, ZFP69, LOC93429, PYROXD2, IKBKG, EIF3M, ADGRE4P, ZNF658, DCUN1D4, HS2ST1, LUZP1,
DUSP11, KIF13A, VPS13A, UQCRB, RNF113A, MTHFSD, SLC29A4, TRIM39, AFMID, SMIM8, CXorf66, KLHL2, OSGEPL1, DLGAP1-AS2, TRAPPC14, SLC8B1, ENO4, CTBS, FHL3, TP53AIP1, RPL27, FAM81B, LIN37, AANAT, PRPF31,
DLGAP5, SPDL1, CHIT1, TRIM59, TMEM108, TRABD2B, UQCC1, KRT17, ACOX2, APOBEC2, SPINK6, PRDX6, SOWAHA, PMFBP1, LTK, RCL1, IGSF1, OR14A16, PLIN2, BPIFC, SOX6, LMNB1, PTPN18, DPM3, PLG,
TAOK2, ZNF589, USP37, MSANTD4, TIMM29, DNAH12, DACH1, MLLT3, CPN1, EFCAB3, TFR2, ADHFE1, ANKRD49, IL27, SLC25A32, ARHGAP42, PUF60, HSP90AB2P, MMP12, PECAM1, PSMD3, LINC02249, HIC2, PMCHL1, LOC284939,
YTHDF3, STBD1, RAB5C, PTMA, LOC100126584, ADD2, SLC24A2, LINC00470, DUSP22, SEC63, FCRL3, PCK2, TRIM53AP, LOC100130430, NDUFS6, WDR91, ZNF274, C10orf90, BRCC3, DNMT3A, OR2A9P, LOC100131372, CDK10, HYDIN, PPP1R14D,
SPATA17, LOC100129069, GHR, SEBOX, LIN9, LOC100652869, SERPINA11, BRPF1, LRRIQ1, TRMT11, CD19, CCDC197, EEF2KMT, FRMD6, LRMDA, BAIAP2, UCK1, DDX10, GJA3, SLC5A12, SYNPO, HSPBP1, USP39, PSMA8, SIM2,
CRYBB1, TSPYL3, LOC646214, ZNF442, TMEM107, COL6A6, AUTS2, ASS1, KRTAP6-1, MRPL18, NFIX, RFPL1S, UQCR10, FRMD4A, ICMT, FERMT2, ATRN, MBIP, PDCD10, MMAA, C6orf89, MRPS17, MPV17L, LOC100132006, RNASET2,
ARFGAP1, SLC38A11, PARD6B, PDZD2, FAM221A, GEMIN7, BFSP1, TEX15, BMPER, NUP54, PLPP6, CHST13, GTF3C2, PDE1C, DFFB, PRM1, CKS2, PRLH, NEU1, TNNT3, ZNG1E, TCEAL2, FAM138A, DIPK1B, BIRC8,
RASSF2, HPS4, PSAP, ST7-AS1, FGF23, OR2T2, LOC148413, ANKRD27, FUNDC2, ECHDC1, PPHLN1, CHST14, ZNF883, POLR3GL, SDHAF2, MAGEA2B, SLC8A1, LARP1B, USP25, CCNJ, FRAT1, SLAMF8, CALM1, ZSCAN5B, KRT17P5,
MEG8, CUL4A, NUP35, XKR3, CTAGE15, GSC2, FSCN1, FAM135B, FAM234A, MAP7D2, CAMKV, PRSS2, TMCC1, MGC13053, ITPR3, BAAT, STRADB, LACC1, FHIP2B, KDM1B, BEX5, FKBP1B, HS6ST3, ZSWIM8, FAM184A,
BMPR1A, ATF2, ABCB11, MAP7D3, OPN5, DACH2, S100A4, ST6GALNAC4, EBF1, SLC5A6, CCT6B, RFTN1, SETD7, GFPT2, CELF2-AS2, GK2, RASD1, SNRNP48, TFB2M, KASH5, TLE4, ACOD1, ZNF333, LOC649201, SCAI,
ARLN, ZNF436-AS1, CSTF1, SLC44A5, OR10A3, C8orf44-SGK3, LACTBL1, MMGT1, ANKRD18DP, NTN1, LOC286087, SPIN1, SNHG1, TRIM46, GCNT4, PRSS45P, DCLRE1A, POPDC2, AP1M1, PTGER3, MAGEE2, LSR, ILF2, FCGR3A, NUTF2P4,
PTCD1, SUMO3, NOM1, ST3GAL6, B2M, KRTAP5-2, PRAME-AS, AADACL2, RPL23, LYPD6, UCKL1-AS1, UQCRC2, WDSUB1, ATG13, CST6, OR2AT4, ENTREP1, CASP8, ANKMY1, ZNF45, FLJ45831, MAPK12, NCBP2, QRSL1, FAM110C,
STS, TSPAN15, STAR, TRDMT1, EIF2B1, CFAP61, ABITRAM, ZFR, OTOL1, PTEN, CBLIF, OR7E5P, MSMO1, MTM1, RBM19, MPC1, ARL17B, STAG3L4, LRRC1, EXTL2, ZNF700, SPP1, ATF7IP, OR4C15, VAX2,
SHROOM2, ACSL5, CIDEB, MOGAT1, UBXN4, F12, ZNF469, GCNA, PTCD2, CFLAR-AS1, RSL24D1, GORAB, DDO, UBE2V2, PADI3, LINC02210, PTCD3, LRRN2, FAAHP1, PSKH1, TSL, CHD9, TMEM144, NRK, POGLUT2,
URAD, MPZ, DDT, WDR93, GHRL, GPR146, SDR39U1, RBIS, ZAP70, ZBTB22, GPR119, CCT5, PSMB7, LOC100129148, HSFY2, PKIA, ZNF697, LOC729291, IL4R, LINC01121, LAMP3, COLEC10, EIF1AY, PIP4K2A, BANK1,
CPQ, OR4C45, PIM2, HTRA2, ZSCAN9, KRT33B, RFX7, GPD2, YPEL5, CRABP2, LOC645722, LINC00544, SPANXN5, SUGP1, APOC2, WHAMMP3, LINC00106, RSPH1, ZNF667, MORN4, FAM47A, XPO1, IKZF2, SMC3, UBE3D,
MIR3667HG, CHMP1A, ATP5PD, ZFP36L2, UBTF, ZNF571, NPM2, MOGAT3, VSX1, GPR135, PNPLA2, FAM86B2, TMEM215, TFPT, MYOCD, TTC3, KCNK17, TEKTIP1, RHBDF2, DNAH6, RNF216, CFHR3, SYNJ2, BMS1, HSPH1,
HES7, HAS2, TUB, OGN, PCLO, RPS28, CAB39, TM6SF1, LKAAEAR1, SCGB3A1, PYGM, RPL31, WBP1, NOB1, CCT2, AEN, LOC728158, CACHD1, LEKR1, SSH2, CYP2C8, LINC00957, PRDX1, CHI3L2, LOC729080,
FRS3, UTP15, GGT7, CLDN9, LARP7, B4GALT3, AP4S1, CD3G, AADAC, ESYT1, LINC01300, MIPOL1, C12orf60, JARID2, FOXL1, CCL27, NCAM1, ZNF223, CRACDL, HSPA9, THBS3, ZNF117, ZKSCAN2, KIR2DL4, SYNPR,
MIDEAS, GIT2, TBC1D22A, CUL9, PEX6, LINC01098, TRPC4AP, XXYLT1, AMZ1, PHYH, SNX21, TM4SF5, KRT81, FOXO1, ERLEC1, RUSF1, LRBA, SAMD14, RPSA, CHD4, TRAIP, CATSPERZ, ANKRD2, CEP104, HEXIM2,
KCNK2, SLC14A1, GIMD1, GRIK1-AS1, H1-8, LOC648570, OVOS1P, CLEC1B, LMOD3, FBRS, IL25, SLC25A45, MUTYH, RETN, ENOPH1, PCA3, SMYD3, TARBP1, PRUNE2, SLX9, INTS14, KMT2A, BSPH1, LRRC8C, SKA2,
KAT14, CASD1, DOK7, NDUFA12, RIC3, AIMP1, SPAG5, NPAP1, SLCO5A1, OTC, CCZ1, DPRX, PCNT, GPATCH4, C11orf91, PSMC3, OR6P1, LOC221814, LDLR, GLYCAM1, SLAMF9, FAM90A10, KLHL7, SDCBP2, CYP21A2,
CRYGS, ASPHD1, SVBP, NICN1, TBC1D3, ANKDD1A, PSMG2, CDKL3, LINC00029, MYF5, HK2, ACRBP, LOC100129840, SAP30L-AS1, ARFGEF1, SENP1, ELMO1, XPO4, REREP3, NIF3L1, ZDHHC14, MANEA, GANAB, NELL2, YWHAQ,
LACTB2-AS1, JAKMIP2-AS1, TBCC, TRMT44, H4C8, NR3C2, METTL2B, ANP32E, ROPN1L, MXI1, LINC01144, ZBP1, GRINA, FLJ30901, PBOV1, ROMO1, PWWP3B, VMA21, NDUFA10, EIF2AK2, NUAK1, KMT5B, NPPB, MYOM3, ZNF202,
OR2M4, PROSER2, P3H1, KPNA2, FAM120A, OTX2, ANKZF1, ULBP3, ERCC2, TMEM229B, VPS35, DNAJC8, GCM2, ABHD5, TOMM20, ZNF609, DTL, TPM2, MLLT10, MCTS1, CRAT, SLC38A3, DPP6, NLRP3, TMED1,
PYY2, AGO2, PITX1, HROB, WDR33, AKAP5, ZFYVE1, ANKRD39, NAXE, SHQ1, TREML4, MMP14, SDK2, APBA1, EIF4G2, CES1P1, TMEM209, CIBAR2, OR56B4, SREK1IP1, CLEC3B, ZNF577, TLN2, CST5, TSNARE1,
MAGI1, TYRO3, LYPD6B, CCNL1, GPM6A, ARIH1, LRRC75A, RBP3, KLF3-AS1, BRI3, DNM1L, WFDC1, PIN1, TRAF7, TMEM64, B3GALNT1P1, DRAM2, HEY1, SCARNA17, SPIDR, RPS15A, ARHGAP27P1, SLC12A7, SLC35F2, LY6G6E,
NLGN4Y, LOC100652822, TRIM21, RXRG, YIPF3, GTSE1-DT, TPTE2P3, SLC1A7, ZBTB16, EIF4A1, CD36, SEPTIN10, RPA3, SIGLEC9, CHAF1A, WDHD1, SLC30A2, TSBP1, UVSSA, HBQ1, FMN1, DNAAF5, PTPRK, AP3B2, SOX5,
GPAT2, MRRF, DEFB103B, SERINC2, CDH26, EPB41L4B, LOC100128571, FTO, ZNF146, IFRD1, GLIPR1L2, MAGEE1, ZNF443, C3orf62, APOF, MIGA2, LOC100288884, SORD, ATXN1, NREP, LOC339593, ARNT2, ZNF428, LCMT1, NACA4P,
MFNG, CYP4B1, FAM163A, GAL3ST1, MISP3, MIOX, TARM1, ANTXR1, CAPN11, PLIN4, KIF15, GNAO1, MRPS34, PDPK1, NEUROD4, SULT1A2, SPATA22, TACR3, CCDC127, TET2, TRAPPC13, TGFBRAP1, SLC38A1, ABRA, MIR570HG,
METTL18, OR4D6, AVL9, RTN4R, SLC4A8, THADA, ZCCHC14, DMBT1, GH1, HDDC2, ZNF551, PDLIM3, IFITM2, BTBD8, LRRC28, MMS22L, LINC00965, OR4N2, RECQL5, POLQ, PLEKHG5, DHRS12, MIER1, LRRC36, LIMD2,
PTGR3, LOC389831, TBC1D21, RHOXF1, SNRK, PTPN2, LTBP1, GBE1, C18orf57, BAALC, AQP7P1, CERS6, CHRNB3, SKOR2, CDK1, ABCA17P, MYRIP, RTKN, ANKRD6, TIPRL, OR8K3, PRAMEF12, RNF157, TMBIM4, ZNF407-AS1,
KDM7A, NEURL1B, PAFAH1B1, TICRR, FDCSP, PRKACB, LOC100509091, MEF2C, GNAI1, PTK2B, SYT6, GBP7, ADH1B, RARG, ABCC6, TSLIG3C, BBS2, TMEM89, CCDC198, NUP210L, CFAP251, NACC2, ADAMTSL5, SLC35G5, CTLA4,
HNRNPH3, LOC646762, ITGB1BP1, DLGAP1-AS3, PRKAR2A, C11orf16, DDX1, MYNN, GAL, UBR7, CYP2C18, TPT1, SLC34A2, ADIPOR1, CEP19, PRB4, STAM, COG4, LRCH4, FAM171B, DUSP8, CMTR1, IFIT5, GLIS1, GAFA1,
VLDLR, LINC00161, CDA, PKIB, GRID1, RAB44, DESI2, ARPIN, KIF5B, C8orf88, RIBC2, PHTF1, ITGB3BP, GPR37, GFM1, MGC15885, SPATA25, NEBL, LINC01124, CAPZA3, ARL11, CLDN7, AQP6, POLE2, HCK,
RBMX2, SLC16A7, TAFA5, SHISAL2A, TLNRD1, CDC40, FARSA, SSX2, ELOC, SMIM21, VHRT, RPL36AL, F7, TMEM143, MT1G, GSTP1, DRGX, S100A7, LINC01138, IFNLR1, FAM13A-AS1, TRIM33, JAKMIP3, SNRPF, ERVFRD-1,
TCAM1P, COA1, PRDM15, ARL4D, PRKD2, GPRIN1, LOC729737, ANKRD26, TAS2R31, DNAJA2, PRAMEF4, AKR7A2, CCDC125, TRMT2B, SIGLEC16, CFAP46, TCEA2, PPIB, EWSAT1, OSTM1, APLNR, KCNK5, AKAP8L, GEMIN8, LINC01617,
RABEP2, WDR45, GPC5, FUT7, LCE1A, IDNK, RNF6, R3HDM4, EIF2D, TMEM52B, GOLGA7, KLHL6, PPDPF, SLC24A4, SPATA9, RAD51D, GNGT1, SETD9, SPDEF, FERMT1, CCR5, ACOX3, CHMP1B, EHD2, MC3R,
UMODL1, CLC, ALG1, TBC1D1, GRIN2C, SPPL3, RNF208, ZNF850, CPLX3, SERPINB12, MTMR10, CBLN2, ZNF790-AS1, KTI12, RPAP3, LINC00324, DLX1, SPRYD3, HMOX2, USP46-DT, TAS2R16, ESRP2, PDXK, DYRK1A, TECPR2,
PSMD5, FNBP1L, RETREG2, LOC401176, STAT5A, SPINK13, C2orf78, FBXO46, DPF3, CARM1, ZFAND3, H2BW4P, CTH, SUMF2, STARD6, ERBB2, PLEKHS1, SEMA3D, ELANE, NME8, OPN3, LMBRD1, PYGO2, C14orf132, SLC9C2,
ZNF484, JAG2, COL18A1, EFHB, OR5M1, FAM106A, TJP2, TYW1B, ZNF264, PGA3, LOC100128198, ROR1, CCL25, CIDEC, CTTN, FEZF1, OR1E1, MRPS22, ANTKMT, ATM, ARTN, ADA2, TRPV2, FGA, CD40LG,
ZC3H3, KDM4C, RNF207, TMEM164, SRSF2, SGSH, SLC6A10P, MOGAT2, ANKS1B

Targets reported both ways (209):
CD84 ABCA8 ARHGEF10L ASAP3 CHRM5 TBCCD1 SERPINC1 TM4SF20 DBH RGS2 SCP2 SRC E2F1 YWHAB NBPF10 KIF20A GLT8D1 OTX1 IGF2BP1 R3HDM2 SORBS2 MIPEP IDO1 C8orf58 ALLC
CPO RNF112 BCL11B LALBA SLC6A4 AQP3 CHD6 ACSM1 BCL2L1 LINC00314 CAV2 SLC6A5 STAT3 DMAP1 ARL13B PTTG1IP TNFRSF11B ECD ZBED1 BRAF SIRAL2 SRRM3 TDRD7 RFX3 RAF1
KIAA0586 RBM23 UBXN11 TMEM11 SH3TC2 SLFN12 ALOX5 C1orf226 ASB11 BRINP3 HESX1 KRTAP4-1 B3GALT1 MYPN BCL7C VDR CEBPZ KIF2B DENND11 ITGB2 TAS2R14 ESR1 GSTA4 YWHAH SRRT
MALRD1 APOBEC3C DAB2IP HYPK CST3 PHF20L1 TMEM9 PPIA CASP3 RELA RB1 CCDC85C LEP TOR3A CMKLR1 PDE4DIP HLA-DPB1 ZNF337 APH1A POLR2F MATN1 TMC6 ZNF14 RPL23AP32 IL2
TLR2 FOXL2 CDKN1B BRCA2 TMX2 NAB1 WT1 NCOA3 SERPING1 ICAM5 NKRF ITGBL1 LARP6 EFHD1 RPLP0 SON ASGR1 LRRC8B SSX4B SEC14L3 TYR NRXN1 SCAND2P FBXO17 TSHB
KCNQ2 MGP ERO1A LTBP3 OCLM PLCG1 ORMDL1 MTX2 HRAS SARM1 PAIP2B SEMA7A NMUR2 LTV1 HNRNPA1L2 PCP4 LOX CYP2S1 DNAJC19 PSME3IP1 SPATA21 MTPAP ERCC5 GLDC TASP1
TP53TG5 ZNF154 ANKRD30BP2 TFAP2C NPC1 DCAF11 HMGN5 LRP1 HGSNAT GRP NXPH1 UBAP1 CPT1A GSTM3 SMOX LRRC38 MDH1 DFFA ACSL1 LOC100133331 MRPL37 HSD17B2 LAMTOR5 RXFP2 TEX10
OAZ2 KLRG2 PIWIL1 XBP1 TMEM150C MSH3 XRRA1 CCND1 HIP1R P4HTM RBM39 CDV3 CORO2B HLA-A TMEM185B TOP2B ZMYM4 MGST2 OR2T1 ZNF586 BOLL C1orf21 ANKRD54 GRIK1 F2
TRIM36 PSMD7 WASHC5 FOXP1 RAD54B STYXL1 CYB5A TUT7 RNF2

Experiment: HIPSTR experiment 271
